# CPC015 A549 24H-vorinostat-10.0

Organism: Homo sapiens
Source: Enrichr library LINCS L1000 Chem Pert
Set type: genes differentially expressed after treatment with a drug or compound
Resource: https://clue.io/

Up-regulated or higher (74):
- HAB1
- GTF2H3 (general transcription factor IIH subunit 3)
- CACNG5 (calcium voltage-gated channel auxiliary subunit gamma 5)
- CCKBR (cholecystokinin B receptor)
- GULP1 (GULP PTB domain containing engulfment adaptor 1)
- GK (glycerol kinase)
- ODR4 (odr-4 GPCR localization factor homolog)
- ANKRA2 (ankyrin repeat family A member 2)
- STK10 (serine/threonine kinase 10)
- CDKN2A (cyclin dependent kinase inhibitor 2A)
- NPM1 (nucleophosmin 1)
- BMP3 (bone morphogenetic protein 3)
- SOS2 (SOS Ras/Rho guanine nucleotide exchange factor 2)
- RAB3GAP2 (RAB3 GTPase activating non-catalytic protein subunit 2)
- BAX (BCL2 associated X, apoptosis regulator)
- KCNK10 (potassium two pore domain channel subfamily K member 10)
- CD164 (CD164 molecule)
- APBB2 (amyloid beta precursor protein binding family B member 2)
- FAM53C (family with sequence similarity 53 member C)
- CYP2R1 (cytochrome P450 family 2 subfamily R member 1)
- EPHB2 (EPH receptor B2)
- ALG8 (ALG8 alpha-1,3-glucosyltransferase)
- ABCB6 (ATP binding cassette subfamily B member 6 (LAN blood group))
- HSP90AA1 (heat shock protein 90 alpha family class A member 1)
- MAP3K4 (mitogen-activated protein kinase kinase kinase 4)
- EI24 (EI24 autophagy associated transmembrane protein)
- HGF (hepatocyte growth factor)
- BABAM2 (BRISC and BRCA1 A complex member 2)
- BCL7C (BAF chromatin remodeling complex subunit BCL7C)
- PIK3R3 (phosphoinositide-3-kinase regulatory subunit 3)
- NOTCH1 (notch receptor 1)
- CAPN6 (calpain 6)
- IGHM (immunoglobulin heavy constant mu)
- NRG1 (neuregulin 1)
- DR1 (down-regulator of transcription 1)
- NRF1 (nuclear respiratory factor 1)
- DST (dystonin)
- CPB2 (carboxypeptidase B2)
- KCNF1 (potassium voltage-gated channel modifier subfamily F member 1)
- COPZ2 (coat protein complex I subunit zeta 2)
- ABCC6 (ATP binding cassette subfamily C member 6)
- KIAA0753 (KIAA0753)
- CALCB (calcitonin related polypeptide beta)
- LSM14A (LSM14A mRNA processing body assembly factor)
- CHRDL1 (chordin like 1)
- COL6A3 (collagen type VI alpha 3 chain)
- FAM182B (family with sequence similarity 182 member B)
- CCNA1 (cyclin A1)
- HNRNPL (heterogeneous nuclear ribonucleoprotein L)
- CACNG4 (calcium voltage-gated channel auxiliary subunit gamma 4)
- ALAS1 (5'-aminolevulinate synthase 1)
- P4HTM (prolyl 4-hydroxylase, transmembrane)
- LMO4 (LIM domain only 4)
- P4HA2 (prolyl 4-hydroxylase subunit alpha 2)
- MFF (mitochondrial fission factor)
- CACNA1D (calcium voltage-gated channel subunit alpha1 D)
- SNX6 (sorting nexin 6)
- DCTN5 (dynactin subunit 5)
- NSG2 (neuronal vesicle trafficking associated 2)
- GHR (growth hormone receptor)
- TRIM2 (tripartite motif containing 2)
- DHRS12 (dehydrogenase/reductase 12)
- MINDY1 (MINDY lysine 48 deubiquitinase 1)
- KCNQ1 (potassium voltage-gated channel subfamily Q member 1)
- APOE (apolipoprotein E)
- GOLGA1 (golgin A1)
- CRH (corticotropin releasing hormone)
- CCNA2 (cyclin A2)
- RASA1 (RAS p21 protein activator 1)
- ARG2 (arginase 2)
- GNAI2 (G protein subunit alpha i2)
- BAIAP2 (BAR/IMD domain containing adaptor protein 2)
- CCND2 (cyclin D2)
- ATXN2L (ataxin 2 like)

Down-regulated or lower (132):
AASDHPPT, AASS, ABCC6, ABHD17A, ACTN4, ACVR1, ADAMTS9, ADGRE3, ADGRE5, ADSS2, AIMP2, AKAP13, AKT3, ALG12, ALX3, AMD1, AMIGO2, ANK2, ANKRD12, ANXA2P2, ARAP2, ARHGAP25, ARL3, ATF4, ATG4B,
ATP6V1D, B3GALT1, BCLAF1, BCR, BHLHE40, BIN1, BLCAP, BMP6, BNC2, C3, CACFD1, CACNA1I, CCDC15, CCDC40, CCL5, CD33, CD52, CD81, CDC14A, CDKN1C, CHD3, CHEK1, CHL1, CHN2, CHRNA4,
CLN3, CNOT6, COA1, COMMD8, CPNE6, CRB1, CRIPT, CRY2, CSF2RA, CSNK1G1, CTAG2, CTRL, CUL9, CYB561D2, CYP1A1, DAXX, DBP, DCP1A, DEGS1, DENR, DNASE2, DSCC1, DSP, EAF2, EHMT1,
ELF4, ELK4, EMX1, EP300, EPM2A, ERGIC3, ERLIN1, EYA2, FAM149A, FBXO11, FERMT2, FOXD2, FOXF1, GABRR2, GAPDH, GJB5, GJD2, H2BC8, HAX1, HCN2, HIP1R, HLA-DMA, HUWE1, IPO7, ITCH,
ITGA2B, JMJD6, JPT2, KCND3, LINC01565, LSR, MTCL1, MVB12B, MYL9, NALF2, NAV2, NRIP3, OGT, PIGB, POLD4, POP4, PPFIBP2, RAB21, RITA1, RRN3, SH3BP5, SKIC2, SLC25A46, SMNDC1, STAT5B,
TCERG1, TMCO1, TOP2A, UBE2L6, USP14, XBP1, ZDHHC6
